Organism: Rattus norvegicus
Source: Enrichr library DrugMatrix
Set type: genes differentially expressed in rat or human cells and tissues after a compound
Resource: https://ntp.niehs.nih.gov/drugmatrix/

Up-regulated or higher (309):
A2m Aadac Aadat Abat Abcb11 Abcc2 Acads Acat1 Acox2 Acsl5 Adra1b Adrm1 Ak2 Akr1c14 Akr1d1 Alad Alas1 Alb Amacr Anapc2 Ang Apoa1 Arf5 Asxl1 Atp5f1a
Atp5f1c Atp5mc2 Atp5mc3 Atp5mf Atp5po Baat Babam2 Banf1 Bcap31 Bola3 Bri3 Btf3l4 C1s C3 C4bpa C4bpb C9 Calm2 Capn15 Ccl22 Cebpa Cept1 Ces1c CES5 Cfi
Cfl1 Churc1 Ciao2a Clta Clu Cmbl Col18a1 Commd6 Copz1 Cox5a Cox7b Cp Cpb2 Crem Crot Cth Cyb5a Cycs Cyp2a2 Cyp2c11 Cyp2c22 Cyp2c6 Cyp3a23-3a1 Cyp51 Dapk1
Dazap1 Dctpp1 Ddc Dhrs7 Dhtkd1 Dmgdh Dpys Dstn Dusp11 Ebp Ebpl Eci3 Eef1b2 Eif2s2 Eif3h Emc3 Ephx1 Etfb Ethe1 F5 Faap24 Fads2 Fahd1 Fam111a Fetub
Fgb Fmo5 Folr1 Ftcd Fth1 Fzd5 Gamt Gcgr Gch1 Gclm Gdf11 Gjb1 Gldc Glod5 Glrx3 Gls2 Gnpnat1 Gsta2 Gstm1 Gsta3 Gtf2h5 Hadhb Hand1 Hdip1 Herpud1 Hibadh
Hibch Hmga2 Hmgb1 Hnrnpf Hnrnpk Hoga1 Hp Hpn Hsbp1 Hsd17b10 Hsd17b12 Hsd17b2 Hspa5 Hspb8 Hspe1 Ibsp Icam1 Id2 Ilk Inhbe Itih4 Jtb Kdelr1 Khk Pnp
Klkb1 Lactb2 Lipc LOC685548 Lsr Luc7l2 Mal2 Mbl1 Mgat3 Mgst1 Micos10 Mlycd Mpc1 Mpst Mrpl14 Mrpl15 Mrpl18 Mrpl30 Mrpl53 Mrps28 Mst1 Myh9 Ndfip1 Ndufb10 Ndufs6
Ndufv2 Nedd8 Nlgn2 Nme1 Nme2 Nop10 Nptxr Nqo1 Nsdhl Oaf Orm1 Os9 Osgin1 Ostf1 P4hb Pabir1 Papolb Papss1 Pbld1 Pdcd6 Perp Pfdn1 Pgk1 Pgrmc1 Phpt1
Phrf1 Pitrm1 Pklr Plaat3 Pld2 Plg Pon2 Pop5 Popdc2 Ppdpf Ppp4r3a Prdx2 Psma2 Psma5 Psmb3 Psmb4 Psmb7 Psmd13 Psmd9 Psme1 Pts Pyroxd2 Rack1 Ran Rdh16
RGD1561181 RGD1564906 Rida Rnls Rpl10a Rpl23 Rpl29 Rpl32 Rpl35a Rpl39 Rps17 Rps19 Rps20 Rps3a Rps5 Rps6 Rps7-ps20 Rps8 Rpsa Rtcb Sars1 Scn4a Scp2 Sdc2 Sdhd
Selenbp1 Selenof Selenoh Selenop Sephs2 Serpina10 Serpina3c Serpina3m Serpind1 Sgta Slc10a1 Slc22a1 Slc22a18 Slc27a2 Slc2a2 Slc31a1 Slc38a3 Smpd1 Smpdl3a Snx2 Spc24 Stard10 Stbd1 Stmn1 Stmp1
Sult1a1 SULT1C1 Sult2a1 Tacr1 Tars1 Tbca Them4 Timm10 Timm13 Tmed2 Tmem14c Tmem150a Tmem208 Tmem97 Tmt1a Tnf Tnfrsf9 Tnfsf12 Tpsb2 Tram1 Txn1 Txndc12 Txndc15 Ufsp2 UGT1A6
Ugt2b15 Unc5a Uqcrh Urah Vkorc1 Vmp1 Yars1 Ybx1

Down-regulated or lower (291):
Abhd14b, Abhd8, Abi1, Acaa1b, Acaa2, Acadl, Acox1, Acp2, Acsl4, Acss2, Adh1c, Adora3, Ahcy, Aif1, Akr1a1, Alcam, Aldh3a2, Aldh6a1, Ammecr1l, Anapc5, Ankrd13c, Apoa2, Apoa5, Apoc1, Apoe,
Araf, Arg1, Arl8b, As3mt, Asgr1, Asic3, Atp5mc1, Atp6ap2, Avpr1a, Azgp1, Bckdhb, Bmal1, Bsg, C13h1orf115, C17h6orf62-ps1, C1qa, C1qc, C2, Ca3, Canx, Carhsp1, Cavin3, Ccdc47, Ccl6, Cd302,
Cd74, Cdc42, Cdh1, Cdh17, Cdipt, Cdo1, Cdv3l1, Ceacam9, Cggbp1, Cib1, Cideb, Clpx, Cmtr1, Coa5, Cops9, Cpt1a, Creg1, Cstb, Ctsf, Cuta, Cxcl12, Cxxc5, Cyp1a2, Cyp2e1, Cyp2f4,
Cyp3a18, Cyp7a1, Dcxr, Decr1, Depp1, Dgat2, Diaph1, Dlc1, Dpyd, Dusp3, Dyrk2, Ei24, Eif5, Emc10, Enpep, Esd, F10, Fabp7, Fads1, Farsb, Fbxo9, Fcgrt, Fcna, Fmc1, Fmo1,
G0s2, G6pc1, Gbe1, Gck, Gda, Gk, Glul, Gnmt, Gpha2, Grhpr, Grn, Gspt1, Gstt3, Hacl1, Hao2, Hbs1l, Hnrnpm, Hprt1, Hrg, HSD3B, Hsd3b7, Hspa8, Idi1, Immt, Ip6k1,
Isca2, Itih3, Itpa, Ivns1abp, Kat2b, Katnbl1, Kcna2, Klf9, Kynu, Lage3, Lamp1, Lamp2, Larp7, Ldha, Ldhal1, Lman1, Lrp1, Lypla2, Macrod1, Manbal, Map2k5, Marchf6, Mat1a, Mgat4b, Mogs,
Mpnd, Mrpl10, Mrpl17, Mrps12, Mrps5, Mtarc1, Mtch2, Mvd, Ndufa5, Ndufb11, Ndufb8, Ndufs7, Nfatc4, Nfib, Nipsnap1, Notch2, Npm1, Nrbp2, Nrep, Nudt4, Optn, Osbpl9, Pacc1, Pah, Pccb,
Pck1, Pdia3, Pdia5, Pecr, Pemt, Pgap6, Pigr, Pkdcc, Plau, Plbd2, Plpp3, Pmpca, Pmvk, Pnrc1, Polg2, Pon1, Ppa1, Ppp1r3c, Prdx1, Prkd3, Prodh1, Prodh2, Psme4, Psmg1, Pttg1ip,
Pxmp2, Rab29, Rab6a, Rarres2, Rbbp7, Rbp1, Rbpms2, Reln, Retsat, RGD1565157, Rhog, Rnase4, Rnaset2, Rnf10, Rnf19a, Rpl10, Rpl18, Rpl6, Rps11, Rps15, Rrp7a, RT1-Da, S100b, Sdhb, Secisbp2l,
Selenow, Serpina11, Serpina3n, Serping1, Serpini2, Sert1, Sft2d2, Slc22a7, Slc25a30, Slc37a4, Slc40a1, Slc6a13, Slc7a12, Slco2b1, Sod2, Sparc, Spcs3, Spp2, Srd5a1, Srrm2, Stac3, Stat2, Stat3, Stt3b, Sub1,
Sult1e1, Sumo3, Swi5, Tbce, Tcp1, Tfrc, Timm8a1, Tln2, Tmed7, Tmem176a, Tmem205, Tmem50a, Tob2, Tprg1l, Tsc22d1, Tsen34, Tsku, Tst, Ttc1, Ttc13, Ttn, Txnip, Tyrobp, Ube2b, Ube2z,
Ubl3, Upb1, Uqcrc2, Use1, Usp38, Vamp4, Vegfa, Vps51, Vtn, Wbp1l, Wbp2, Wfdc2, Yipf1, Zfp354a, Zfp36l1, Znrf1

Gene set: Phenobarbital-25 mg/kg in Water-Rat-Liver-1d
